Organism: Homo sapiens
Source: Harmonizome dataset CMAP Signatures of Differentially Expressed Genes for Small Molecules
Set type: small molecule perturbation
Association: gene-small molecule associations by differential expression of gene following small molecule perturbation
Measurement: gene expression by microarray

Increased expression (99):
- LGALS8 (galectin 8)
- ANKRD11 (ankyrin repeat domain 11)
- ZNF473 (zinc finger protein 473)
- LDLR (low density lipoprotein receptor)
- CLK1 (CDC like kinase 1)
- HMOX1 (heme oxygenase 1)
- LPIN1 (lipin 1)
- AKR1C3 (aldo-keto reductase family 1 member C3)
- DNAJB4 (DnaJ heat shock protein family (Hsp40) member B4)
- KLHL24 (kelch like family member 24)
- HSPH1 (heat shock protein family H (Hsp110) member 1)
- ABHD4 (abhydrolase domain containing 4, N-acyl phospholipase B)
- JMJD6 (jumonji domain containing 6, arginine demethylase and lysine hydroxylase)
- IFRD1 (interferon related developmental regulator 1)
- CYRIB (CYFIP related Rac1 interactor B)
- VEGFA (vascular endothelial growth factor A)
- BRF2 (BRF2 general transcription factor IIIB subunit)
- LRIF1 (ligand dependent nuclear receptor interacting factor 1)
- ATF3 (activating transcription factor 3)
- P4HA2 (prolyl 4-hydroxylase subunit alpha 2)
- MIR22HG (MIR22 host gene)
- MSX1 (msh homeobox 1)
- PPP1R15A (protein phosphatase 1 regulatory subunit 15A)
- IL15RA (interleukin 15 receptor subunit alpha)
- DNAJB9 (DnaJ heat shock protein family (Hsp40) member B9)
- MAFG (MAF bZIP transcription factor G)
- DUSP5 (dual specificity phosphatase 5)
- CEBPB (CCAAT enhancer binding protein beta)
- ZFAND5 (zinc finger AN1-type containing 5)
- DUSP1 (dual specificity phosphatase 1)
- PMAIP1 (phorbol-12-myristate-13-acetate-induced protein 1)
- HSPA1A (heat shock protein family A (Hsp70) member 1A)
- DNAJB1 (DnaJ heat shock protein family (Hsp40) member B1)
- DDIT4 (DNA damage inducible transcript 4)
- NDRG1 (N-myc downstream regulated 1)
- NFIL3 (nuclear factor, interleukin 3 regulated)
- AKR1C2 (aldo-keto reductase family 1 member C2)
- JUN (Jun proto-oncogene, AP-1 transcription factor subunit)
- DNAJA1 (DnaJ heat shock protein family (Hsp40) member A1)
- TNFSF9 (TNF superfamily member 9)
- AKR1C1 (aldo-keto reductase family 1 member C1)
- HSPA4L (heat shock protein family A (Hsp70) member 4 like)
- CBR3 (carbonyl reductase 3)
- GRB10 (growth factor receptor bound protein 10)
- CSRP2 (cysteine and glycine rich protein 2)
- MINDY3 (MINDY lysine 48 deubiquitinase 3)
- CEBPG (CCAAT enhancer binding protein gamma)
- MDM2 (MDM2 proto-oncogene)
- HSPA13 (heat shock protein family A (Hsp70) member 13)
- SLC7A11 (solute carrier family 7 member 11)
- CEBPA (CCAAT enhancer binding protein alpha)
- ZNF227 (zinc finger protein 227)
- ETS2 (ETS proto-oncogene 2, transcription factor)
- GPX3 (glutathione peroxidase 3)
- MAP1B (microtubule associated protein 1B)
- TUBA4A (tubulin alpha 4a)
- DDIT3 (DNA damage inducible transcript 3)
- PCYT1A (phosphate cytidylyltransferase 1A, choline)
- DNAJB6 (DnaJ heat shock protein family (Hsp40) member B6)
- ASNS (asparagine synthetase (glutamine-hydrolyzing))
- GEM (GTP binding protein overexpressed in skeletal muscle)
- MAP1LC3B (microtubule associated protein 1 light chain 3 beta)
- BANP (BTG3 associated nuclear protein)
- SERPINH1 (serpin family H member 1)
- TRIB3 (tribbles pseudokinase 3)
- HERPUD1 (homocysteine inducible ER protein with ubiquitin like domain 1)
- FAS (Fas cell surface death receptor)
- TXNL4B (thioredoxin like 4B)
- IER5 (immediate early response 5)
- SEL1L3 (SEL1L family member 3)
- CARS1 (cysteinyl-tRNA synthetase 1)
- MORC4 (MORC family CW-type zinc finger 4)
- ADM (adrenomedullin)
- GADD45A (growth arrest and DNA damage inducible alpha)
- CHORDC1 (cysteine and histidine rich domain containing 1)
- OSBP (oxysterol binding protein)
- TES (testin LIM domain protein)
- FOSL1 (FOS like 1, AP-1 transcription factor subunit)
- SH3BGR (SH3 domain binding glutamate rich protein)
- EGR1 (early growth response 1)
- CHAC1 (ChaC glutathione specific gamma-glutamylcyclotransferase 1)
- MLLT11 (MLLT11 transcription factor 7 cofactor)
- TXNRD1 (thioredoxin reductase 1)
- CDKN1A (cyclin dependent kinase inhibitor 1A)
- HSPA6 (heat shock protein family A (Hsp70) member 6)
- NAP1L2 (nucleosome assembly protein 1 like 2)
- SLC1A4 (solute carrier family 1 member 4)
- FYN (FYN proto-oncogene, Src family tyrosine kinase)
- CREM (cAMP responsive element modulator)
- TSPYL2 (TSPY like 2)
- TNFRSF10B (TNF receptor superfamily member 10b)
- GCLM (glutamate-cysteine ligase modifier subunit)
- MRPL18 (mitochondrial ribosomal protein L18)
- HSPA1L (heat shock protein family A (Hsp70) member 1 like)
- MAFF (MAF bZIP transcription factor F)
- METTL5 (methyltransferase 5, N6-adenosine)
- MOCOS (molybdenum cofactor sulfurase)
- OSGIN1 (oxidative stress induced growth inhibitor 1)
- STK17A (serine/threonine kinase 17a)

Decreased expression (100):
SLC9A2, GHR, SNRNP35, RMND1, EGR3, HOXC11, MAP6D1, PBLD, PSRC1, RGS16, ESPL1, TRMT13, SEMA4C, CCNL2, FCHSD2, CXCL12, ZNF512B, HOXC6, FBXO5, GTPBP3, RWDD2A, PIK3R1, RPUSD2, SCO2, ZNF692,
SNRPF, VAV3, WDR6, RIPPLY3, SHPK, BAMBI, TMEM168, SYTL2, CCDC15, EPHA4, SETD6, PIEZO1, DNA2, CSAD, ARID5B, SUOX, B3GNT1, NPY1R, TRIM45, HLA-DRB1, ATAD5, MOGS, SUSD4, TCEAL1, MNX1,
AMIGO2, TBCC, DDHD2, PRR15L, BCAR3, AP1G2, HYAL2, SMARCAL1, SECISBP2, NAT1, HMGB3, TMEM223, P2RY2, E2F8, DHRS1, ZHX2, ACKR3, DHX8, SUV39H1, GCA, EFNA1, CCNE2, PIK3C2B, CTDSP1, ASPSCR1,
FPGT, ZBED8, MRPL34, GJA1, KLHL27, FANCL, MSL1, RGL2, LIMA1, TPBG, ZMYM3, CDC50B, LSM2, OPHN1, ERCC6L, SLC35E3, EPS8L2, BRINP3, DKK1, DSN1, ZFC3H1, ZNF248, IGFLR1, IFNGR2, ARRB2

Gene set: 15-delta prostaglandin J2-1069
